Organism: Homo sapiens
Source: Harmonizome dataset Tahoe Therapeutics Tahoe 100M Perturbation Atlas
Set type: drug perturbation
Association: gene-drug perturbation associations by differential expression of gene following drug perturbation
Measurement: gene expression by RNA-seq

Increased expression (100):
- HSPA5 (heat shock protein family A (Hsp70) member 5)
- HSP90B1 (heat shock protein 90 beta family member 1)
- TXNRD1 (thioredoxin reductase 1)
- RAI1 (retinoic acid induced 1)
- NPM1 (nucleophosmin 1)
- ERRFI1 (ERBB receptor feedback inhibitor 1)
- EEF2 (eukaryotic translation elongation factor 2)
- UAP1 (UDP-N-acetylglucosamine pyrophosphorylase 1)
- ANXA1 (annexin A1)
- TMEM41B (transmembrane protein 41B)
- KDM3A (lysine demethylase 3A)
- NUP58 (nucleoporin 58)
- EZR (ezrin)
- TM4SF1 (transmembrane 4 L six family member 1)
- GARS1 (glycyl-tRNA synthetase 1)
- ZEB1 (zinc finger E-box binding homeobox 1)
- CANX (calnexin)
- DENND5A (DENN domain containing 5A)
- EIF3A (eukaryotic translation initiation factor 3 subunit A)
- PJA2 (praja ring finger ubiquitin ligase 2)
- HNRNPA2B1 (heterogeneous nuclear ribonucleoprotein A2/B1)
- WDR26 (WD repeat domain 26)
- PRRC2C (proline rich coiled-coil 2C)
- ITGB1 (integrin subunit beta 1)
- HSP90AB1 (heat shock protein 90 alpha family class B member 1)
- HSPA9 (heat shock protein family A (Hsp70) member 9)
- SFPQ (splicing factor proline and glutamine rich)
- BZW1 (basic leucine zipper and W2 domains 1)
- SEMA4B (semaphorin 4B)
- AHNAK (AHNAK nucleoprotein)
- SCFD1 (sec1 family domain containing 1)
- EIF4A1 (eukaryotic translation initiation factor 4A1)
- CTNNB1 (catenin beta 1)
- BCLAF1 (BCL2 associated transcription factor 1)
- SYNCRIP (synaptotagmin binding cytoplasmic RNA interacting protein)
- ANGPTL4 (angiopoietin like 4)
- OGA (O-GlcNAcase)
- MCL1 (MCL1 apoptosis regulator, BCL2 family member)
- FLNB (filamin B)
- ADAM17 (ADAM metallopeptidase domain 17)
- HOOK2 (hook microtubule tethering protein 2)
- TNFRSF10D (TNF receptor superfamily member 10d)
- ACTN1 (actinin alpha 1)
- ARHGAP29 (Rho GTPase activating protein 29)
- COPG1 (coat protein complex I subunit gamma 1)
- CKAP5 (cytoskeleton associated protein 5)
- TPT1 (tumor protein, translationally-controlled 1)
- HNRNPH1 (heterogeneous nuclear ribonucleoprotein H1)
- GPRC5A (G protein-coupled receptor class C group 5 member A)
- BMERB1 (bMERB domain containing 1)
- FAM13B (family with sequence similarity 13 member B)
- CCDC47 (coiled-coil domain containing 47)
- ACTG1 (actin gamma 1)
- ASAP2 (ArfGAP with SH3 domain, ankyrin repeat and PH domain 2)
- TCEA1 (transcription elongation factor A1)
- TOP2B (DNA topoisomerase II beta)
- SP3 (Sp3 transcription factor)
- ARL6IP1 (ARL6 interacting reticulophagy regulator 1)
- SLC4A7 (solute carrier family 4 member 7)
- GNAI3 (G protein subunit alpha i3)
- RPS6KA3 (ribosomal protein S6 kinase A3)
- EPRS1 (glutamyl-prolyl-tRNA synthetase 1)
- CHD7 (chromodomain helicase DNA binding protein 7)
- RTN4 (reticulon 4)
- ERCC1 (ERCC excision repair 1, endonuclease non-catalytic subunit)
- ZFR (zinc finger RNA binding protein)
- SQSTM1 (sequestosome 1)
- SPRY4 (sprouty RTK signaling antagonist 4)
- HSPA4 (heat shock protein family A (Hsp70) member 4)
- TNPO1 (transportin 1)
- JMJD1C (jumonji domain containing 1C)
- SLC20A1 (solute carrier family 20 member 1)
- MARCHF6 (membrane associated ring-CH-type finger 6)
- EIF4B (eukaryotic translation initiation factor 4B)
- TRA2B (transformer 2 beta homolog)
- SPRED2 (sprouty related EVH1 domain containing 2)
- ATP13A3 (ATPase 13A3)
- ABI1 (abl interactor 1)
- TFRC (transferrin receptor)
- PABPC1 (poly(A) binding protein cytoplasmic 1)
- DNAJC5 (DnaJ heat shock protein family (Hsp40) member C5)
- PHF21A (PHD finger protein 21A)
- PPP2R2A (protein phosphatase 2 regulatory subunit Balpha)
- RSRC2 (arginine and serine rich coiled-coil 2)
- YAP1 (Yes1 associated transcriptional regulator)
- RAD23B (RAD23 nucleotide excision repair protein B)
- RRM2 (ribonucleotide reductase regulatory subunit M2)
- FXR1 (FMR1 autosomal homolog 1)
- PLEKHA4 (pleckstrin homology domain containing A4)
- TAC4 (tachykinin precursor 4)
- RPN1 (ribophorin I)
- NCKAP1 (NCK associated protein 1)
- MEMO1 (mediator of cell motility 1)
- RRAS2 (RAS related 2)
- SRRM2 (serine/arginine repetitive matrix 2)
- ZNF148 (zinc finger protein 148)
- MATR3 (matrin 3)
- DDX3X (DEAD-box helicase 3 X-linked)
- NBAS (NBAS subunit of NRZ tethering complex)
- USP34 (ubiquitin specific peptidase 34)

Decreased expression (100):
GAPDH, TP63, CD44, SEMA3A, VIM, DST, PSD3, TMSB10, CADM2, HLA-B, NFAT5, FTL, IMMP2L, ZDHHC14, DPYD, TNS3, RASSF8, POTEF, MT2A, WARS1, SEMA3C, RPS19, HLA-A, PARP14, RPL31,
RPL28, RAB27B, EIF2AK2, SERPINE1, RIGI, EPHA4, RAB7A, DDX60L, DLG1, RPL36, PLSCR1, TANC2, PTK2, EFNA5, IL1RAPL1, RNF213, EHBP1, CFAP299, ZC3HAV1, PDE10A, HMGA1, CMIP, FTH1, GNGT1, RAD51B,
ECE1, H1-0, SRGAP1, SERPINA3, RPS29, RUNX1, B2M, TSC22D1, IFIT2, CSMD3, IFI6, VCL, RPLP2, ANKRD12, RPS13, RPS8, STAT1, IFIH1, LPP, SMURF2, PRELID2, EGFR, RPS25, RPL8, RPL12,
TIMP2, DPH6, RPS23, RPS5, IFIT3, RPS17, PFN1, RPL35A, SOD2, RPL37A, RPS6, PTMA, TTC3, SMYD3, ANKIB1, ARHGAP5, EGR1, NUCKS1, TPI1, SMCHD1, VMP1, EPB41, BIRC3, EXOC4, RPS27

Set: Ivabradine (hydrochloride)_MIA PaCa-2
Ivabradine (hydrochloride) perturbation in MIA PaCa-2 cell line (Tahoe Therapeutics)
